Fingolimod (hydrochloride)_MIA PaCa-2
Homo sapiens, Harmonizome dataset Tahoe Therapeutics Tahoe 100M Perturbation Atlas

Fingolimod (hydrochloride) perturbation in MIA PaCa-2 cell line (Tahoe Therapeutics)

Set type: drug perturbation
Association: gene-drug perturbation associations by differential expression of gene following drug perturbation
Measurement: gene expression by RNA-seq

Increased expression (100):
PTMA, DLG1, GAPDH, DST, NFAT5, VIM, TMSB4X, TMSB10, IMMP2L, SEMA3A, TSC22D1, ZDHHC14, GPRC5A, EHBP1, ESYT2, RASSF8, EFNA5, MYOF, EPHA4, GBE1, SCD, ENO2, CD44, APP, DOCK11,
TNS3, HDAC9, FTL, IL1RAPL1, POTEF, MINDY2, TANC2, FNIP1, ERRFI1, CSMD3, CADM2, GNPDA1, MBNL2, LDHA, CANX, ERO1A, HSP90AB1, PIAS2, RAB7A, RNF213, DNER, RAD51B, PTPRF, FMNL2, YEATS2,
PGK1, PLK2, ARHGAP5, CLIP2, LOXL2, TXNIP, TMEM123, EPB41, WASF2, P4HA1, ADAM10, SLK, RUNX1, SMG1, TP63, ENO1, EIF2AK2, AGAP1, TTC3, KCNMA1, PATJ, EXOC4, PABPC1, MACF1, GOLGA4,
TIMP2, NPM1, LRRFIP1, WSB1, HSP90B1, DDIT4, LRRC49, SERPINA3, CALR, PTK2, SET, MEF2A, LYST, ZMYND8, RBPJ, PIK3C2A, ZFP36L1, NDRG1, EGFR, MAP4, SPATS2L, CD109, P4HB, FHIP1A, ANKIB1

Decreased expression (100):
TXNRD1, TM4SF1, MT2A, HSPA5, ASAP1, ZFAND3, USP34, SMURF2, EMP1, TFPI, RTN4, PTPN12, KPNA4, ITGB1, CDCP1, TMEM41B, KMT2E, SLC20A1, ZEB1, CXCL8, MT1X, CFLAR, ASPM, HNRNPA2B1, PDE4D,
WDR26, USP12, ASAP2, YBX3, RFFL, NFE2L2, PHLDB2, TPT1, RPS6KA3, DNTTIP1, EREG, GPAT3, FERMT1, ERCC1, DDX5, HSPA8, TAX1BP1, DIAPH3, MAP4K4, SLC4A7, ARHGAP29, RRM2, CHD7, RECQL, SMC4,
RAPGEF6, HIF1A, SREK1, ITPR2, B4GALT5, EXT1, SFPQ, IL6ST, TBL1XR1, SPRY4, AREG, SDC4, ACTR2, IPO7, MT1E, MIS18BP1, ZFAND6, ERCC6L2, PSMD14, ARHGEF12, TNPO1, RASA2, MKI67, AHNAK, SPIDR,
BRAF, PLAUR, SGO2, HSP90AA1, YAP1, PRDX1, GPHN, HIVEP2, NCKAP1, GAN, MAPK8, ADAM17, TMED5, NFKB1, PRKD3, WWTR1, NIPBL, ZSWIM6, FHL2, RAPH1, TJP1, TEAD1, CENPE, CREB5, IGF2BP3
